# Profound Sicon Sih19-Transfected Evt GSE80237 1

Organism: Homo sapiens
Source: Enrichr library RNAseq Automatic GEO Signatures Human
Set type: genes differentially expressed between conditions of a GEO RNA-seq study

Up-regulated or higher (250):
ABHD18, ABHD4, ACTR3, AJUBA, ALDH3B1, ANGEL2, ANKRA2, ANXA1, AOX1, APH1B, AREL1, ARFGEF1, ARHGAP19, ARHGEF18, ASF1B, ATOSA, ATP10D, ATP5IF1, ATP6V1B2, ATP8B1, ATXN1L, ATXN7L3B, AZIN1, BAZ2B, BBS4,
BCL2L13, BRD8, BROX, BTN3A1, BTN3A2, C1orf198, C1QTNF6, C3AR1, C5orf22, CALCRL, CAPS2, CCDC117, CD163L1, CDCA8, CDKN2B, CEP97, CHFR, CHIC1, CHTF8, CKS2, CLASP2, CLCN3, CLDN1, CLIP1, CLIP4,
COG4, COL3A1, COQ5, CPNE8, CTNND1, DBT, DCAF12, DCAF8, DDAH1, DENND5B, DEPDC1, DHRS2, DNAAF9, DNAJB4, DNAL1, DSG2, DYSF, DZIP3, ECT2, EDC3, EFR3A, EIF2D, EIF4EBP2, ELL2, FAM199X,
FAM222B, FAM234B, FAM91A1, FANCI, FBXO8, FBXW7, FGF1, FHIP2A, FKBP14, G2E3, GABARAPL1, GATB, GBP1, GFPT1, GK5, GNPDA1, GOLPH3L, GPATCH8, GPR107, GUCD1, H1-0, H2AC6, H2AJ, HIF1AN, HMGCS1,
HMGN5, HMMR, IL1RAP, INPP4B, INSIG1, IPO7, ITPRID2, ITSN1, KCTD2, KIAA0586, KIAA1217, KIF21A, KIF3B, KLHDC3, KLHL12, KLHL15, KMT5A, KPNA5, KPNA6, LANCL1, LASP1, LIN52, LMBR1L, LMOD1, LRRK2,
LSM11, MAN2A1, MARCHF8, MECP2, MED23, MIA2, MICU1, MIGA1, MMUT, MPHOSPH9, MPP4, MPZL3, MR1, MTMR9, MXD1, MYLIP, NAPB, NCR3LG1, NECAP1, NEDD4L, NEMP1, NEU1, NKIRAS2, NSUN2, ORAI3,
OTUD4, PAFAH2, PALS1, PAN2, PCMTD1, PHLDB2, PIK3R3, PKP2, PLS1, PLSCR4, PPIP5K2, PPP3CA, PRKAB2, PTPN22, PTPRK, PUDP, RAB5B, RAD17, RAG1, RAPGEF2, RASA2, RBFOX2, RBMS1, RBMS2, REEP3,
RFC5, RFX5, RNF144B, RNF38, RPA1, RRN3, S1PR1, SCML1, SCML2, SEC23B, SGMS2, SH3BGR, SLC12A6, SLC25A24, SLC25A30, SLC35A5, SLC37A2, SLC7A11, SMIM30, SNX1, SNX11, SPART, SPRYD3, SRSF9, STAT2,
STK38L, STX12, STX3, STXBP6, SUCO, TAF8, TAOK3, TBC1D13, TBCEL, TDG, TGFBR3, TLR6, TM7SF3, TMBIM6, TNFAIP1, TNIP3, TNKS2, TNPO3, TPD52, TRIM16L, TRIM37, TRIM5, TRIM68, TRIM69, TRIP11,
TSEN15, TSPYL2, TTPAL, TUFT1, TXNRD1, U2SURP, UBE3B, UBE4A, UBE4B, UBN1, UGCG, USP37, USP40, VEZT, VPS33A, VPS36, WBP1, WEE1, XRCC1, ZBTB18, ZBTB43, ZFYVE1, ZFYVE16, ZFYVE26, ZNF678

Down-regulated or lower (250):
KCNH2, VGF, TMEM184B, LSM7, JUN, AIF1L, TMEM115, EIF4EBP1, HYOU1, ZBED4, SEMA4F, TMEM200A, ADCY9, ALYREF, ALDH9A1, ICMT, CHPF, PRMT5, RNPS1, POM121, PDLIM5, DAP3, KIF5C, ITGA2, DKK3,
PANK3, KDM1A, FAM135A, KREMEN2, SPSB1, GLO1, TOMM34, NID1, SCN1B, PDGFC, PPP1R14B, IPO11, HMGN4, SOX9, NANP, CDR2L, SAR1B, TUBB6, NELFB, TNC, ALCAM, CASC3, MET, SLC7A2, ASIC1,
COL6A1, COL5A1, FAM120A, RBM15B, SLC39A14, POLR3E, RGMB, SNX27, CLIC4, IL6ST, SLC6A8, GOLGA4, DUSP1, QKI, GNB1, DIRAS3, TMEM181, SERPINE1, RAP2B, DNMT1, SCUBE3, APCDD1L, SLC1A5, PRC1, EDIL3,
EFNA5, LAMP2, PRRC2B, SEC63, POLD3, CS, ABCF2, LPCAT1, BLTP2, METTL16, VEGFC, PXYLP1, SLC20A1, PYGB, PPIF, PODXL, EPB41L1, KLHL42, ARHGAP22, UCK1, SEC24A, RBPJ, MED15, LSM14A, HIPK3,
B4GAT1, YES1, CD44, KCNJ12, NT5DC2, IL11, PTP4A1, DRAM1, THG1L, EMP2, NUDT15, PLCG1, ATP11C, VAV2, MAPK3, NDC1, SCAMP1, FOXC2, HMGA2, WNT5B, CDK14, AGAP2, SS18, RBPMS2, TXNDC5,
SSH1, SETD7, MOGS, CDC42EP3, SNRNP27, GDF11, ATP2A2, SURF4, SGTA, CNIH4, SCARA3, SPRY4, LIF, MBTPS1, SFRP1, CDCP1, PPP2R2C, ACBD3, POLR3G, F2R, BASP1, YWHAH, FSTL3, RBM38, COL18A1,
FBXO41, HS6ST1, MTPN, XYLT2, EEIG2, PGAM5, IL10RB, ILF3, TOP1MT, SLC16A1, SLC25A6, SHISA5, CLMP, NR2F2, PHLDA1, MAPK8IP2, TLN1, WASF1, HNRNPUL1, EPHB4, GFPT2, THUMPD1, MICAL2, FGFRL1, ECE1,
NPTXR, CPNE2, ELFN1, SEPTIN5, IDH3A, FAM171B, SEPTIN3, TIMP3, EPHB2, MRPS6, RTF1, ESM1, ZDHHC20, SEMA6B, ZCCHC3, HNRNPUL2, ANO10, ABCC4, ZNF217, CD59, ALDH1A3, PACS2, CAPNS1, TNRC6A, FRMD4A,
STX2, PTPN9, TRIB2, SPOCK2, HNRNPD, SLC41A1, RAB15, STEAP3, TGFB1, DIRAS1, TNFRSF10D, TMEM87B, KCTD15, B4GALNT4, PSMD9, SUCLG1, HCN2, DHX40, CHRDL1, PTBP3, CCND2, AKAP8, HOMER1, FTSJ1, IQSEC1,
RYK, OSGIN2, PXDN, LMNB2, RDX, MFSD2A, FGF5, SPHK1, CSRP1, NPTN, KPNA1, DUSP5, PLAUR, JAG2, FAM20C, ICAM5, ITGB5, SKIDA1, B4GALNT1, KCNMA1, NRP1, FZD7, UBE2G2, ATE1, PLAU

Study: GSE80237
